# CDX4

Organism: Homo sapiens
Source: Harmonizome dataset CM4AI KOLF21J CRISPRi Gene Perturbation Atlas
Set type: gene perturbation
Association: gene-gene perturbation associations by differential expression of gene A following perturbation of gene B
Measurement: gene expression by RNA-seq

caudal type homeobox 4. This gene encodes a member of a small subfamily of homeobox containing transcription factors. The encoded protein may regulate homeobox gene expression during anteroposterior patterning and hematopoiesis. [provided by RefSeq, Aug 2012] (NCBI Entrez Gene Database, 1046)

Increased expression (258):
TMPRSS11A NXPH4 C1orf116 HES3 PCDHGB3 AZGP1 SIRPB2 ADTRP SH2D6 TMEM100 LRRC55 OR2J3 SLC46A2 ADGRE3 WDR87 COL7A1 FOLR1 PLEKHG7 UPK3A COL20A1 CD6 CFAP74 CLEC12A CHADL FAM167B
CHRNG SPOCD1 GABRA4 TTLL8 MCOLN3 SYCE3 GMNC GNRHR CRYGA TBATA OXT MMP21 DIO1 CAPS FAM229A RLN1 SLC28A2 FAM86B2 FLI1 PECAM1 TCAF2 BRINP3 ABCG5 F7 CACNG1
TMEM217 LCN15 RGPD4 TMC8 CATSPERT CCN4 PLAAT4 RAB6D CES4A ELFN2 RAG2 ROPN1L SPI1 ELOVL3 FIMP1 CEACAM5 CARMIL3 MPIG6B ITPRID1 SPMIP1 SPATA31H1 LY6S TBC1D3I SPMIP3 PRRT1B
INSYN1 SMIM35 AKAIN1 H3C3 LY6L SLC2A9 PROX2 PCDHB10 GDA CCIN ZNF436 LIPJ LIPC OR2A7 NKX3-1 FER1L6 MYT1L GPR75 CBLN2 TLR8 LEF1 ACSL5 ASB9 TSPAN8 ABO
ABCA8 OSTN LTB NPIPB7 GPR132 FMR1NB PRR4 TMPRSS11D CHRNB4 DNAH12 ITGBL1 ABCA10 EPO BCL2A1 ZNF843 SAMD9 BTNL2 ABCB5 ZNF750 FUT4 KNCN GSTA1 APOL6 APOL3 UGT2B11
LMOD2 TMPRSS13 PLA1A KLHL1 HAMP TEKT2 NPPA VAX2 GP1BA TEKT5 CHRFAM7A COL17A1 TMEM150B GRIN3A CALML6 AGR3 CLUH ZNF541 TMIGD2 TBC1D21 DQX1 PCDHGA7 ABHD1 TGM1 IDI2
ARG1 PCDHB7 MOK GABRR1 DAW1 CITED1 KCNA1 ELMOD1 DKK1 ERAP2 SFTA2 PNLDC1 DRC7 GJC2 ART1 PRR29 GLT1D1 AMIGO3 C2CD4A AMDHD1 ANXA8 VAV1 C2CD4B C17orf78 TNMD
INHA OTOP2 TMEM31 TMEM88 ZBBX NRGN IRX4 CD34 TGM6 YY1 C1orf167 ASB18 RGPD6 WDR5 RBM44 RPN2 RBM7 TSLIG3B ICAM3 PSMA6 CXCL6 RSU1 NOC2L SLC24A1 BAG3
TMC3 PHYHIPL WDR53 SCAPER DENND5B RARG LAT2 ACAD8 ZNF785 SH3PXD2B VSIG10 WAC NWD2 YIPF7 PRICKLE2 MPZL2 GPR68 SBF1 TTC13 DDX51 POGLUT2 GAS2 ACVR2B CASP2 ZNF593
PGAP4 NCK1 FXYD1 HNRNPUL2 GADD45B TOR2A USH1C KAZN CALHM6 EYA4 NPB CCDC175 ZNF222 HES4 RAG1 ADAMTS15 SERTAD4 STX16 PIN1 ARL3 SAV1 CTXN1 FAM24B PLK1 KCNG1
MSTO1 GOLM2 CLNS1A CTDSP1 HIPK1 DNM1 CARNMT1 DDX6

Decreased expression (128):
- MSRB3 (methionine sulfoxide reductase B3)
- IGSF23 (immunoglobulin superfamily member 23)
- HSD17B13 (hydroxysteroid 17-beta dehydrogenase 13)
- NOX3 (NADPH oxidase 3)
- CCL28 (C-C motif chemokine ligand 28)
- NWD1 (NACHT and WD repeat domain containing 1)
- NPIPA5 (nuclear pore complex interacting protein family member A5)
- CD52 (CD52 molecule)
- LGI2 (leucine rich repeat LGI family member 2)
- WNT16 (Wnt family member 16)
- IKZF3 (IKAROS family zinc finger 3)
- SAMD15 (sterile alpha motif domain containing 15)
- SGMS2 (sphingomyelin synthase 2)
- ENPP6 (ectonucleotide pyrophosphatase/phosphodiesterase 6)
- PPP1R42 (protein phosphatase 1 regulatory subunit 42)
- FAM181B (family with sequence similarity 181 member B)
- LCP2 (lymphocyte cytosolic protein 2)
- SPEGNB (SPEG neighbor)
- GTSF1 (gametocyte specific factor 1)
- RASGEF1C (RasGEF domain family member 1C)
- LRRIQ3 (leucine rich repeats and IQ motif containing 3)
- DCDC2C (doublecortin domain containing 2C)
- C1orf202 (chromosome 1 open reading frame 202)
- INCA1 (inhibitor of CDK, cyclin A1 interacting protein 1)
- CDH22 (cadherin 22)
- APP-DT (APP divergent transcript)
- SMIM47 (small integral membrane protein 47)
- SPATA18 (spermatogenesis associated 18)
- PPP1R9B (protein phosphatase 1 regulatory subunit 9B)
- PKD1L3 (polycystin 1 like 3, transient receptor potential channel interacting)
- ZNF835 (zinc finger protein 835)
- FNDC7 (fibronectin type III domain containing 7)
- H4C6 (H4 clustered histone 6)
- ZNF491 (zinc finger protein 491)
- CRACDL (CRACD like)
- ZNF517 (zinc finger protein 517)
- DPYSL3 (dihydropyrimidinase like 3)
- PTPMT1 (protein tyrosine phosphatase mitochondrial 1)
- TIPIN (TIMELESS interacting protein)
- DDX55 (DEAD-box helicase 55)
- PREPL (prolyl endopeptidase like)
- AFG3L2 (AFG3 like matrix AAA peptidase subunit 2)
- QRICH1 (glutamine rich 1)
- MANBAL (mannosidase beta like)
- TIGD1 (tigger transposable element derived 1)
- DKKL1 (dickkopf like acrosomal protein 1)
- INPP5B (inositol polyphosphate-5-phosphatase B)
- SLC6A6 (solute carrier family 6 member 6)
- CCDC124 (coiled-coil domain containing 124)
- JADE2 (jade family PHD finger 2)
- PTPN23 (protein tyrosine phosphatase non-receptor type 23)
- SH3GLB1 (SH3 domain containing GRB2 like, endophilin B1)
- TIMM44 (translocase of inner mitochondrial membrane 44)
- PGBD2 (piggyBac transposable element derived 2)
- EHBP1L1 (EH domain binding protein 1 like 1)
- LIPT2 (lipoyl(octanoyl) transferase 2)
- MFSD6 (major facilitator superfamily domain containing 6)
- RIBC2 (RIB43A domain with coiled-coils 2)
- HOGA1 (4-hydroxy-2-oxoglutarate aldolase 1)
- POU2F3 (POU class 2 homeobox 3)
- GABRR2 (gamma-aminobutyric acid type A receptor subunit rho2)
- SETBP1 (SET binding protein 1)
- FBXO45 (F-box protein 45)
- DENND1B (DENN domain containing 1B)
- ENO4 (enolase 4)
- SLC12A8 (solute carrier family 12 member 8)
- GDAP1 (ganglioside induced differentiation associated protein 1)
- NSUN4 (NOP2/Sun RNA methyltransferase 4)
- SLX4 (SLX4 structure-specific endonuclease subunit)
- GTF2B (general transcription factor IIB)
- PLEKHA2 (pleckstrin homology domain containing A2)
- ZNRD2 (zinc ribbon domain containing 2)
- TLL1 (tolloid like 1)
- B3GNT4 (UDP-GlcNAc:betaGal beta-1,3-N-acetylglucosaminyltransferase 4)
- ZNF800 (zinc finger protein 800)
- CLBA1 (clathrin binding box of aftiphilin containing 1)
- CHAC1 (ChaC glutathione specific gamma-glutamylcyclotransferase 1)
- BPHL (biphenyl hydrolase like)
- ABCE1 (ATP binding cassette subfamily E member 1)
- GTF2E2 (general transcription factor IIE subunit 2)
- TTC14 (tetratricopeptide repeat domain 14)
- FOXO6 (forkhead box O6)
- HAPSTR1 (HUWE1 associated protein modifying stress responses)
- GPC5 (glypican 5)
- GNAO1 (G protein subunit alpha o1)
- NPY1R (neuropeptide Y receptor Y1)
- B3GNT5 (UDP-GlcNAc:betaGal beta-1,3-N-acetylglucosaminyltransferase 5)
- EDARADD (EDAR associated via death domain)
- PIWIL4 (piwi like RNA-mediated gene silencing 4)
- FLNC (filamin C)
- RAB5A (RAB5A, member RAS oncogene family)
- TTLL4 (tubulin tyrosine ligase like 4)
- RABGAP1 (RAB GTPase activating protein 1)
- FBXO24 (F-box protein 24)
- BANF1 (barrier to autointegration nuclear assembly factor 1)
- TRIM65 (tripartite motif containing 65)
- THAP10 (THAP domain containing 10)
- ZFAND2A (zinc finger AN1-type containing 2A)
- RIOX2 (ribosomal oxygenase 2)
- NUCB2 (nucleobindin 2)
- SHARPIN (SHANK associated RH domain interactor)
- TRAPPC8 (trafficking protein particle complex subunit 8)
- SEC23IP (SEC23 interacting protein)
- PYROXD1 (pyridine nucleotide-disulphide oxidoreductase domain 1)
- PLAAT5 (phospholipase A and acyltransferase 5)
- MDFI (MyoD family inhibitor)
- AP5M1 (adaptor related protein complex 5 subunit mu 1)
- EIF3J (eukaryotic translation initiation factor 3 subunit J)
- PLAAT1 (phospholipase A and acyltransferase 1)
- TRRAP (transformation/transcription domain associated protein)
- HBS1L (HBS1 like translational GTPase)
- HGSNAT (heparan-alpha-glucosaminide N-acetyltransferase)
- NRDC (nardilysin convertase)
- RAD51C (RAD51 paralog C)
- STIM1 (stromal interaction molecule 1)
- WAPL (WAPL cohesin release factor)
- KCNK5 (potassium two pore domain channel subfamily K member 5)
- ZNF449 (zinc finger protein 449)
- KANK2 (KN motif and ankyrin repeat domains 2)
- RGS16 (regulator of G protein signaling 16)
- GPR63 (G protein-coupled receptor 63)
- SEMA3B (semaphorin 3B)
- FIBCD1 (fibrinogen C domain containing 1)
- C12orf75 (chromosome 12 open reading frame 75)
- LYSMD2 (LysM domain containing 2)
- CRAMP1 (cramped chromatin regulator 1)
- POP1 (POP1 ribonuclease P/MRP subunit)
- JAG1 (jagged canonical Notch ligand 1)
